Set: dl-alpha tocopherol-3256
Species: Homo sapiens
Database: Harmonizome dataset CMAP Signatures of Differentially Expressed Genes for Small Molecules
Set type: small molecule perturbation
Association: gene-small molecule associations by differential expression of gene following small molecule perturbation
Measurement: gene expression by microarray

Increased expression (99):
- ADGRL1 (adhesion G protein-coupled receptor L1)
- AHNAK (AHNAK nucleoprotein)
- APBB2 (amyloid beta precursor protein binding family B member 2)
- ASPH (aspartate beta-hydroxylase)
- ATP2A3 (ATPase sarcoplasmic/endoplasmic reticulum Ca2+ transporting 3)
- BBS9 (Bardet-Biedl syndrome 9)
- BCL2 (BCL2 apoptosis regulator)
- BHLHE41 (basic helix-loop-helix family member e41)
- BMP5 (bone morphogenetic protein 5)
- BTBD7 (BTB domain containing 7)
- C8orf44 (chromosome 8 putative open reading frame 44)
- CACNA1H (calcium voltage-gated channel subunit alpha1 H)
- CBFA2T2 (CBFA2/RUNX1 partner transcriptional co-repressor 2)
- CDC25A (cell division cycle 25A)
- CEACAM5 (CEA cell adhesion molecule 5)
- COL17A1 (collagen type XVII alpha 1 chain)
- CORO7 (coronin 7)
- CTDP1 (CTD phosphatase 1)
- CYP4B1 (cytochrome P450 family 4 subfamily B member 1)
- DCAF15 (DDB1 and CUL4 associated factor 15)
- DNAJB5 (DnaJ heat shock protein family (Hsp40) member B5)
- DTNA (dystrobrevin alpha)
- EDRF1 (erythroid differentiation regulatory factor 1)
- EEF2KMT (eukaryotic elongation factor 2 lysine methyltransferase)
- ELL (elongation factor for RNA polymerase II)
- FANCI (FA complementation group I)
- FH (fumarate hydratase)
- FKBP8 (FKBP prolyl isomerase 8)
- FRMD4A (FERM domain containing 4A)
- FSCN1 (fascin actin-bundling protein 1)
- FURIN (furin, paired basic amino acid cleaving enzyme)
- GPER1 (G protein-coupled estrogen receptor 1)
- H1-10 (H1.10 linker histone)
- HCFC1 (host cell factor C1)
- HLA-DOA (major histocompatibility complex, class II, DO alpha)
- ICA1 (islet cell autoantigen 1)
- ICOSLG (inducible T cell costimulator ligand)
- IFT54 (intraflagellar transport 54)
- JRK (Jrk helix-turn-helix protein)
- KAT6A (lysine acetyltransferase 6A)
- KIAA0319L (KIAA0319 like)
- LILRB3 (leukocyte immunoglobulin like receptor B3)
- LOC647070
- LRFN4 (leucine rich repeat and fibronectin type III domain containing 4)
- LTBP4 (latent transforming growth factor beta binding protein 4)
- MAP3K4 (mitogen-activated protein kinase kinase kinase 4)
- MAP3K6 (mitogen-activated protein kinase kinase kinase 6)
- MAPK7 (mitogen-activated protein kinase 7)
- MPZL1 (myelin protein zero like 1)
- MRC2 (mannose receptor C-type 2)
- MVP (major vault protein)
- MXD4 (MAX dimerization protein 4)
- MYLK (myosin light chain kinase)
- MYOF (myoferlin)
- NBL1 (NBL1, DAN family BMP antagonist)
- NEDD4L (NEDD4 like E3 ubiquitin protein ligase)
- NF1 (neurofibromin 1)
- NFIB (nuclear factor I B)
- NPHP1 (nephrocystin 1)
- NRF1 (nuclear respiratory factor 1)
- NRSN2 (neurensin 2)
- NUMA1 (nuclear mitotic apparatus protein 1)
- NXPE3 (neurexophilin and PC-esterase domain family member 3)
- OBSL1 (obscurin like cytoskeletal adaptor 1)
- OSBPL10 (oxysterol binding protein like 10)
- PALM (paralemmin)
- PCSK6 (proprotein convertase subtilisin/kexin type 6)
- PDE8B (phosphodiesterase 8B)
- PDXK (pyridoxal kinase)
- PIGQ (phosphatidylinositol glycan anchor biosynthesis class Q)
- PLCD1 (phospholipase C delta 1)
- PLD2 (phospholipase D2)
- PMS2P2 (PMS1 homolog 2, mismatch repair system component pseudogene 2)
- POFUT1 (protein O-fucosyltransferase 1)
- POLR2A (RNA polymerase II subunit A)
- PRKAR1B (protein kinase cAMP-dependent type I regulatory subunit beta)
- RBM48 (RNA binding motif protein 48)
- RGS12 (regulator of G protein signaling 12)
- RHBG (Rh family B glycoprotein)
- RNF17 (ring finger protein 17)
- RUNDC3B (RUN domain containing 3B)
- SFTPC (surfactant protein C)
- SIM2 (SIM bHLH transcription factor 2)
- SLC24A3 (solute carrier family 24 member 3)
- SLC6A8 (solute carrier family 6 member 8)
- SPTBN1 (spectrin beta, non-erythrocytic 1)
- SVEP1 (sushi, von Willebrand factor type A, EGF and pentraxin domain containing 1)
- TMEM120B (transmembrane protein 120B)
- TMOD1 (tropomodulin 1)
- VLDLR (very low density lipoprotein receptor)
- ZBTB1 (zinc finger and BTB domain containing 1)
- ZFHX4 (zinc finger homeobox 4)
- ZFP36L2 (ZFP36 like 2 zinc finger CCCH-type)
- ZNF532 (zinc finger protein 532)
- ZNF589 (zinc finger protein 589)
- ZNF710 (zinc finger protein 710)
- ZNF768 (zinc finger protein 768)
- ZNF862 (zinc finger protein 862)
- ZZEF1 (zinc finger ZZ-type and EF-hand domain containing 1)

Decreased expression (98):
FAM131A H2BC17 STAG3L4 ACADS JUNB MVD SPACA9 CCDC85C STK25 KCTD20 C1orf105 ADAM15 HLA-J ARMCX2 ACSF2 HLA-DRB1 USB1 DCAF4 NEAT1 CBR3 OVOL1 NECTIN3 LINC03124 KLF2 RPS17P5
C19orf73 UNC93B1 RAB3D HPN SLC12A8 PLPP2 TUT1 CWF19L1 IRAK4 MINDY3 LRP5L AUTS2 ERCC4 CHAC1 MGC12488 CGA EMID1 GAMT CCZ1B CCT6B NOCT H2AC17 TUBA3C RALGPS2 WDR91
TMC7 SLC52A1 PTPN14 ONECUT2 DNMT3A FUZ AGMAT SIGLEC15 LY6D EMSY ADGRG2 GPR27 ZBTB22 SGCG GNG4 RPL23AP32 ING4 ARRB1 CUZD1 ZNF211 SPAG7 CYP2R1 GNA13 TRNAU1AP PDE12
TAOK1 CBX8 DRC8 MBTPS2 NFKBIB OR7E47P ZMAT5 NDUFB6 PLEKHB1 RFTN1 CERS4 B3GALT4 FKBP5 APOD SPRYD7 LYRM9 VEGFB BBC3 IPO8 SCN1B NCS1 SIRT2 ZNF652
